Gene list: LJP006 SKBR3 24H-AZD-8055-0.37
Species: Homo sapiens
Database: Enrichr library LINCS L1000 Chem Pert
Set type: genes differentially expressed after treatment with a drug or compound
Resource: https://clue.io/

Up-regulated or higher (105):
CLDN10, CITED2, PAPSS2, CDK7, NOP53, PTPN12, PDLIM5, MVP, KLHDC2, TXNIP, RAB9A, TRIM2, FAS, MARCKS, DEPTOR, CDKN1C, ESR1, CRISP3, HNRNPA1, CBLB, CRIP1, EXOC1, ZKSCAN1, GARRE1, RBPMS,
N4BP2L2, CTSL, MEIS1, SMAD3, NCK2, ATP9A, DCLK1, AVPI1, ZNF277, GDF15, LXN, IGBP1, ATP5MC2, CEACAM6, LGALS1, AKAP9, TOM1L1, POLR1D, N4BP2L1, CTDSP2, FOXO3, DUSP5, S100P, HES1, AMIGO2,
CDC42BPA, ACTA2, SPDEF, MET, MAFF, EIF3D, MYOF, MLPH, PLXNB2, SCGB2A1, CYTH1, IRS1, RGS10, RND3, PLEKHA5, LGALS3, DNAJC12, KRT19, WASL, CCNG2, F13A1, GULP1, ABCG1, ELF3, TSPAN4,
AGR2, PIK3CA, ATF3, CLDN4, PPL, NEAT1, TGM2, MUC16, TSC22D1, HBP1, AHNAK2, RAP1GAP, SRGN, PTX3, NFKB2, TRIOBP, BASP1, SPTLC2, GLRX, LGALS8, CIRBP, RRAS2, TANK, GPRC5A, RPL36,
CD55, IFITM1, SLC38A2, DSG2, TFPI2

Down-regulated or lower (133):
- ABAT (4-aminobutyrate aminotransferase)
- AK1 (adenylate kinase 1)
- AK4 (adenylate kinase 4)
- AKIRIN1 (akirin 1)
- ALDH1A1 (aldehyde dehydrogenase 1 family member A1)
- AMD1 (adenosylmethionine decarboxylase 1)
- ARPC5L (actin related protein 2/3 complex subunit 5 like)
- ATAD2 (ATPase family AAA domain containing 2)
- ATP6V0E2 (ATPase H+ transporting V0 subunit e2)
- AURKA (aurora kinase A)
- BEX1 (brain expressed X-linked 1)
- BIRC5 (baculoviral IAP repeat containing 5)
- C1QBP (complement C1q binding protein)
- CALML3 (calmodulin like 3)
- CCL19 (C-C motif chemokine ligand 19)
- CCNA2 (cyclin A2)
- CCND2 (cyclin D2)
- CCR2 (C-C motif chemokine receptor 2)
- CDC42 (cell division cycle 42)
- CDK1 (cyclin dependent kinase 1)
- CDKN3 (cyclin dependent kinase inhibitor 3)
- CENPA (centromere protein A)
- CHN1 (chimerin 1)
- CKLF (chemokine like factor)
- CKS1B (CDC28 protein kinase regulatory subunit 1B)
- COL1A2 (collagen type I alpha 2 chain)
- CORO1A (coronin 1A)
- CPE (carboxypeptidase E)
- CTPS1 (CTP synthase 1)
- CXCL13 (C-X-C motif chemokine ligand 13)
- CXCL9 (C-X-C motif chemokine ligand 9)
- CYB5A (cytochrome b5 type A)
- CYCS (cytochrome c, somatic)
- DCK (deoxycytidine kinase)
- DCXR (dicarbonyl and L-xylulose reductase)
- DHCR7 (7-dehydrocholesterol reductase)
- EBP (EBP cholestenol delta-isomerase)
- EFS (embryonal Fyn-associated substrate)
- EIF4E (eukaryotic translation initiation factor 4E)
- ELOVL6 (ELOVL fatty acid elongase 6)
- EZH2 (enhancer of zeste 2 polycomb repressive complex 2 subunit)
- FABP1 (fatty acid binding protein 1)
- FABP7 (fatty acid binding protein 7)
- FADS2 (fatty acid desaturase 2)
- FEN1 (flap structure-specific endonuclease 1)
- FGFR3 (fibroblast growth factor receptor 3)
- FRZB (frizzled related protein)
- GAL (galanin and GMAP prepropeptide)
- GGH (gamma-glutamyl hydrolase)
- GNAS (GNAS complex locus)
- GPC3 (glypican 3)
- H2AZ1 (H2A.Z variant histone 1)
- HACD3 (3-hydroxyacyl-CoA dehydratase 3)
- HAT1 (histone acetyltransferase 1)
- HIGD1A (HIG1 hypoxia inducible domain family member 1A)
- HLA-DQA1 (major histocompatibility complex, class II, DQ alpha 1)
- HLA-DQB1 (major histocompatibility complex, class II, DQ beta 1)
- HMGCS1 (3-hydroxy-3-methylglutaryl-CoA synthase 1)
- HMGCS2 (3-hydroxy-3-methylglutaryl-CoA synthase 2)
- HSPA14 (heat shock protein family A (Hsp70) member 14)
- HSPA1A (heat shock protein family A (Hsp70) member 1A)
- ICMT (isoprenylcysteine carboxyl methyltransferase)
- IFRD2 (interferon related developmental regulator 2)
- IGHD (immunoglobulin heavy constant delta)
- IGKC (immunoglobulin kappa constant)
- IGKV1-5 (immunoglobulin kappa variable 1-5)
- IGKV4-1 (immunoglobulin kappa variable 4-1)
- IGL (immunoglobulin lambda locus)
- ITGA6 (integrin subunit alpha 6)
- ITGAE (integrin subunit alpha E)
- KPNA2 (karyopherin subunit alpha 2)
- KRT14 (keratin 14)
- KRT5 (keratin 5)
- KRT6B (keratin 6B)
- LBR (lamin B receptor)
- LRRC59 (leucine rich repeat containing 59)
- LTB (lymphotoxin beta)
- LTF (lactotransferrin)
- LYZ (lysozyme)
- MALT1 (MALT1 paracaspase)
- MELK (maternal embryonic leucine zipper kinase)
- MGP (matrix Gla protein)
- MLEC (malectin)
- MOXD1 (monooxygenase DBH like 1)
- MYBL2 (MYB proto-oncogene like 2)
- MYCBP (MYC binding protein)
- MYLK (myosin light chain kinase)
- NME1 (NME/NM23 nucleoside diphosphate kinase 1)
- PBK (PDZ binding kinase)
- PCCB (propionyl-CoA carboxylase subunit beta)
- PDZK1 (PDZ domain containing 1)
- PHGDH (phosphoglycerate dehydrogenase)
- PLN (phospholamban)
- PNP (purine nucleoside phosphorylase)
- POSTN (periostin)
- PPIC (peptidylprolyl isomerase C)
- PRPS1 (phosphoribosyl pyrophosphate synthetase 1)
- PSMD10 (proteasome 26S subunit, non-ATPase 10)
- PTGDS (prostaglandin D2 synthase)
- RCAN2 (regulator of calcineurin 2)
- RDH11 (retinol dehydrogenase 11)
- REEP1 (receptor accessory protein 1)
- RGS5 (regulator of G protein signaling 5)
- RRM2 (ribonucleotide reductase regulatory subunit M2)
- RTN1 (reticulon 1)
- S100A2 (S100 calcium binding protein A2)
- S100A7 (S100 calcium binding protein A7)
- SCD (stearoyl-CoA desaturase)
- SDF2L1 (stromal cell derived factor 2 like 1)
- SERPINA1 (serpin family A member 1)
- SERPINI1 (serpin family I member 1)
- SFN (stratifin)
- SLC16A1 (solute carrier family 16 member 1)
- SLC35B1 (solute carrier family 35 member B1)
- SLC7A5 (solute carrier family 7 member 5)
- SNRNP25 (small nuclear ribonucleoprotein U11/U12 subunit 25)
- SNRPA1 (small nuclear ribonucleoprotein polypeptide A')
- SORBS1 (sorbin and SH3 domain containing 1)
- SRM (spermidine synthase)
- SRPRB (SRP receptor subunit beta)
- STMN1 (stathmin 1)
- SUB1 (SUB1 regulator of transcription)
- TCEAL2 (transcription elongation factor A like 2)
- TEX2 (testis expressed 2)
- TF (transferrin)
- TMEM45A (transmembrane protein 45A)
- TMX2 (thioredoxin related transmembrane protein 2)
- TRIP13 (thyroid hormone receptor interactor 13)
- TUBG1 (tubulin gamma 1)
- UBE2S (ubiquitin conjugating enzyme E2 S)
- UCHL1 (ubiquitin C-terminal hydrolase L1)
- VBP1 (VHL binding protein 1)
- ZWINT (ZW10 interacting kinetochore protein)
